# LJP006 HA1E 24H-PHA-793887-1.11

Organism: Homo sapiens
Source: Enrichr library LINCS L1000 Chem Pert
Set type: genes differentially expressed after treatment with a drug or compound
Resource: https://clue.io/

Up-regulated or higher (36):
- AGR2 (anterior gradient 2, protein disulphide isomerase family member)
- AREG (amphiregulin)
- CCNG2 (cyclin G2)
- CPT1A (carnitine palmitoyltransferase 1A)
- CPVL (carboxypeptidase vitellogenic like)
- DHRS2 (dehydrogenase/reductase 2)
- DSP (desmoplakin)
- EDEM1 (ER degradation enhancing alpha-mannosidase like protein 1)
- FHL1 (four and a half LIM domains 1)
- GBP2 (guanylate binding protein 2)
- GNA15 (G protein subunit alpha 15)
- GPRC5A (G protein-coupled receptor class C group 5 member A)
- H1-2 (H1.2 linker histone, cluster member)
- H2AC6 (H2A clustered histone 6)
- H2BC12 (H2B clustered histone 12)
- H2BC12L (H2B clustered histone 12 like)
- H2BC4 (H2B clustered histone 4)
- H2BC5 (H2B clustered histone 5)
- H2BC6 (H2B clustered histone 6)
- H2BC7 (H2B clustered histone 7)
- H3C10 (H3 clustered histone 10)
- HLA-DQA1 (major histocompatibility complex, class II, DQ alpha 1)
- HSPA1A (heat shock protein family A (Hsp70) member 1A)
- MAST2 (microtubule associated serine/threonine kinase 2)
- MREG (melanoregulin)
- PEX11A (peroxisomal biogenesis factor 11 alpha)
- PLXNC1 (plexin C1)
- S100A10 (S100 calcium binding protein A10)
- SERPINB5 (serpin family B member 5)
- SLC25A4 (solute carrier family 25 member 4)
- SYBU (syntabulin)
- TFAP2B (transcription factor AP-2 beta)
- TMEM255A (transmembrane protein 255A)
- TP53I3 (tumor protein p53 inducible protein 3)
- TPD52 (tumor protein D52)
- TSPAN13 (tetraspanin 13)

Down-regulated or lower (71):
ACKR3, BPIFA1, CCL2, CCL20, CDC20, CFLAR, CLEC5A, COL1A1, COL6A2, CRYAB, CXCL1, CXCL5, CXCL6, CXCL8, CYTH1, DEFB1, EGR1, EHF, ENC1, ENO1, FAM171A1, FOLH1, GRB14, GSTA1, GUCY1B1,
HBEGF, HMGCS1, HSPD1, ICAM1, IGHD, IGL, IL6, INSIG1, JUN, KLK11, LDLR, LOC100505650, MCL1, MMP7, MOK, MTSS1, MUC5B, MYC, NEFL, NR4A2, PFKFB3, PLAGL1, PLK2, PROM1, PSPH,
PTP4A2, PYCR1, RELB, RNASE1, SACS, SELE, SELENBP1, SERPINE1, SORBS2, SST, TACSTD2, TCN1, TFF3, TFPI2, THY1, TMEM123, VCAM1, VDAC1, VEGFA, WFDC2, XIST
